Pkcα-Lsd1-Nf-Κb Cascade Crucial Inflammatory GSE100216 2
Mus musculus, Enrichr library RNAseq Automatic GEO Signatures Mouse

Study: GSE100216
Set type: genes differentially expressed between conditions of a GEO RNA-seq study

Up-regulated or higher (250):
Gm10359, Gnb2, Cops9, Ubtd1, Pebp1, Agpat4, Snrpb, Atp5f1e, Ssbp4, Lins1, Gapdhs, Polr2i, Gps1, Hgh1, Khk, Acaa1a, Mtch1, Tradd, Tomm40, Mzt2, Ubxn11, Mlycd, Fkbp8, Rpl15, Eif4ebp1,
Pet100, Il3ra, C1s1, Pycr2, Pi15, Mrto4, Fth1-ps, Shank1, Adsl, Cacna1f, Trac, Trim11, Gtpbp3, Eif6, Exosc5, Scly, Gm20431, Tst, Nenf, Yes1, Ankrd39, Armc5, Ndufa7, Cox14, Nprl2,
Adprs, Echs1, Nme6, Dynlt1f, Pes1, Psmb4, Ndufb3, Fitm1, Ndufaf3, Tysnd1, Sars1, Thoc3, Sf3b5, Aifm2, Dph1, Zbtb42, Mcee, Ndufa2, Ap1s1, Gpn1, Srprb, Mrpl12, Ube2g2, Naglu, Map2k2,
Exosc4, Mier2, Wdr4, Thop1, Gm18294, Ndufc2, Ube2o, Atp5mg, C130050O18Rik, Churc1, Pde6b, Stimate, Chchd2, Sgsh, Pex11g, Col6a3, Hsd11b1, Pin1, Ccdc12, Ndufb8, Gm9843, Uqcrq, Coa3, Micos13, Rps15,
Dars2, Mrpl14, Kazald1, Rad23a, Hspb1, Sars2, Rab1b, Rhog, Adat2, Fcgbpl1, H1f2, Cox5a, Atg101, Yipf1, Ruvbl2, Psmc5, Coa8, Chmp1a, Noc4l, Hcst, Trav14n-3, Sdhd, Timm22, Mthfsl, Pex14,
Glyctk, Cyp4f13, Sco2, Umad1, Pagr1b, Ripk3, Rpl18a, Rxra, Rpl18, Spryd3, Dohh, Mrps26, Maf1, H2-DMa, H2-DMb1, Ndufb6, AI413582, 2810025M15Rik, Tctn1, Fbl, Sap18b, Elob, Chmp6, Crlf2, Grwd1,
Gm12671, Sf3b4, Atp5mf, Dbndd2, Sdhaf3, Tax1bp3, Pam16l, Orai1, Rpp25l, Aph1a, Cyba, Cox6a1, Castor1, Fabp7, Ndufa9, Rps27, Wbp1, Lrrc73, Ubald1, Sec13, Adamtsl4, Rps20, Tlr11, Mpc2, Supt4a,
Uqcc2, 1700123O20Rik, Tmem160, Mrpl36, Fbxl4, Rabac1, Psmb7, Comtd1, Repin1, Lrrc24, Fap, Ap2s1, Shf, Atxn7l3, Plac9, Rps27l, Slc52a2, Tbcb, Prxl2b, Slirp, Yif1a, Psmb5, Fhod1, Htatip2, Tmem134,
Slc39a3, Gm21992, Mid1-ps1, Timm23, Usf1, Ring1, Polr2l, Aurkaip1, Sys1, Bbc3, Tmem128, Wrap73, Dedd2, Atpaf2, Urod, Stk16, Pde10a, Polr2g, Slc39a7, Gstm4, Rit1, Stard7, Sirt3, Zbtb45, Slc29a1,
2310011J03Rik, Clpb, Psmf1, Ssna1, Snapc2, Timm13, Gm2606, Dgcr2, Gmppb, Smim24, Hint3, Gatd1, Atf5, Ergic3, Zfp787, Pef1, Zfp212, Zfp771, Yipf3, Tk2, Chtf8, Armh3, Cdk5rap1, C1qc, Tjap1

Down-regulated or lower (250):
1700028K03Rik, 9330151L19Rik, 9930111J21Rik2, Abca5, Abhd18, Acvr2a, Adcy6, Adgrl1, Agmo, Akap9, Ankrd12, Ankrd26, Ap3m1, Apc, Armcx5, Asah2, Asxl2, Atg4c, Atp11c, Atp2b1, Atrx, B3gnt5, Bbs7, Bclaf1, Bod1l,
Braf, Brwd3, Casd1, Ccar1, Ccdc186, Ccdc40, Ccnt2, Ccr2, Cd27, Cd2ap, Cdc27, Cdon, Cenpc1, Cep170, Cep295, Cmah, Cntln, Cntrl, Cryab, Cul3, Cul5, Dclk2, Dclre1c, Dhdh, Diaph2,
Dip2c, Dkc1, Dmp1, Dnm1l, Dppa3, Dzip3, Eea1, Eif3a, Eif4ebp3, Epha5, Ercc6, Esco2, Esf1, Esyt3, Etv1, Exoc5, F830045P16Rik, Fam111a, Fam229b, Fbxo11, Fgd4, Fgf2, Fyco1, Fzd1, G430049J08Rik,
Gabpa, Gan, Gm10221, Gm10509, Gm14018, Gm14296, Gm14391, Gm14917, Gm17132, Gm2223, Gm28036, Gm42718, Gm43540, Gm5559, Gm57858, Gm7061, Hdgfl3, Herc3, Hmgn5, Hmmr, Ift70b, Ighv2-3, Inpp4b, Itga4, Itih5,
Itsn2, Jrkl, Kifap3, Kras, Lcorl, Dld, Lin54, Lin9, Lix1, Lmbrd2, Lpgat1, Luc7l2, Luc7l3, Map3k12, Pcm1, Mill2, Mis18bp1, Mmp13, Morc4, Mrap, Msh3, Mysm1, N4bp2, Naa15, Ncoa7,
Nin, Nlrp1b, Nop10, Npas4, Npff, Nr2c2, Nr4a2, Nsrp1, Oip5, Omg, Or5v1, Pacsin3, Phf20l1, Phf8, Pidd1, Plekhh2, Pnisr, Polh, Pou2f2, Ppig, Ppp1r12a, Ppp4r3b, Pram1, Prkaa2, Prkab2,
Prpf40a, Prpf4b, Prrc2c, Ptbp3, Qki, R3hdm1, Rab39a, Rabep1, Rad50, Raph1, Rb1cc1, Rbbp6, Rbm25, Rbm26, Rbm39, Rbm44, Rbm4b, Rbms1, Rdx, Ro60, Rock1, Rph3a, Rsbn1l, Rsf1, Rsrc2,
Rttn, Secisbp2l, Serpinc1, Wbp4, Sfi1, Shprh, Sike1, Slc25a40, Slc39a8, Slc45a1, Slfn9, Snx14, Sos2, Spice1, Srek1, Srp54a, Srsf11, Steep1, Strn3, Supt20, Suv39h2, Suz12, Swt1, Taok1, Tcerg1,
Tigit, Tlr1, Tmf1, Tmtc3, Top1, Tpm1, Tpr, Trim68, Trip11, Ttc14, Txnrd3, Tyw5, U2surp, Ube2q2l, Ube3a, Ubxn2a, Usp1, Usp27x, Usp45, Uvssa, Vps37a, Wasf3, Wasl, Wrn, Xlr4c,
Zap70, Zbtb1, Zbtb20, Zc3h11a, Zeb2, Zfc3h1, Zfp182, Zfp268, Zfp292, Zfp329, Zfp512b, Zfp644, Zfp760, Zfp871, Zfp933, Zfp934, Zfp945, Zfp984, Zfp992, Zgrf1, Zhx1, Zkscan8, Zmym6, Zranb2, Zscan26
